Gene list: CPC016 MCF7 24H-pp 1-10.0
Species: Homo sapiens
Database: Enrichr library LINCS L1000 Chem Pert
Set type: genes differentially expressed after treatment with a drug or compound
Resource: https://clue.io/

Up-regulated or higher (97):
- ACKR4 (atypical chemokine receptor 4)
- AKT1 (AKT serine/threonine kinase 1)
- ALDH7A1 (aldehyde dehydrogenase 7 family member A1)
- ALPG (alkaline phosphatase, germ cell)
- AMELY (amelogenin Y-linked)
- AOX1 (aldehyde oxidase 1)
- APLNR (apelin receptor)
- APMAP (adipocyte plasma membrane associated protein)
- APRT (adenine phosphoribosyltransferase)
- ATP2A3 (ATPase sarcoplasmic/endoplasmic reticulum Ca2+ transporting 3)
- ATP2B1 (ATPase plasma membrane Ca2+ transporting 1)
- ATP6V0A2 (ATPase H+ transporting V0 subunit a2)
- ATP6V0E1 (ATPase H+ transporting V0 subunit e1)
- ATXN1 (ataxin 1)
- BHLHE40 (basic helix-loop-helix family member e40)
- BTN3A2 (butyrophilin subfamily 3 member A2)
- CAPN10 (calpain 10)
- CASP6 (caspase 6)
- CAST (calpastatin)
- CCND2 (cyclin D2)
- CDKN2D (cyclin dependent kinase inhibitor 2D)
- CEP68 (centrosomal protein 68)
- CHD8 (chromodomain helicase DNA binding protein 8)
- CLU (clusterin)
- CPT1A (carnitine palmitoyltransferase 1A)
- CSNK1A1 (casein kinase 1 alpha 1)
- CYP2A7P1 (cytochrome P450 family 2 subfamily A member 7 pseudogene 1)
- CYP2E1 (cytochrome P450 family 2 subfamily E member 1)
- DKFZP434A062 (uncharacterized LOC26102)
- ENSA (endosulfine alpha)
- ENTREP3 (endosomal transmembrane epsin interactor 3)
- EPHX2 (epoxide hydrolase 2)
- EPOR (erythropoietin receptor)
- ETV2 (ETS variant transcription factor 2)
- FAM120A (family with sequence similarity 120 member A)
- FASTKD1 (FASTK mitochondrial RNA regulator 1)
- FBXO9 (F-box protein 9)
- FUBP1 (far upstream element binding protein 1)
- GAR1 (GAR1 ribonucleoprotein)
- GDPD5 (glycerophosphodiester phosphodiesterase domain containing 5)
- GGCX (gamma-glutamyl carboxylase)
- GNL3L (G protein nucleolar 3 like)
- GRIK1 (glutamate ionotropic receptor kainate type subunit 1)
- HMMR (hyaluronan mediated motility receptor)
- HNRNPH2 (heterogeneous nuclear ribonucleoprotein H2)
- HNRNPM (heterogeneous nuclear ribonucleoprotein M)
- HTR5A (5-hydroxytryptamine receptor 5A)
- HUNK (hormonally up-regulated Neu-associated kinase)
- IDUA (alpha-L-iduronidase)
- IER3 (immediate early response 3)
- IGFBP1 (insulin like growth factor binding protein 1)
- IGHM (immunoglobulin heavy constant mu)
- IL22RA1 (interleukin 22 receptor subunit alpha 1)
- INTS9 (integrator complex subunit 9)
- IPO7 (importin 7)
- JAG2 (jagged canonical Notch ligand 2)
- JPT2 (Jupiter microtubule associated homolog 2)
- KCNK5 (potassium two pore domain channel subfamily K member 5)
- KLHL26 (kelch like family member 26)
- LIMK2 (LIM domain kinase 2)
- LMX1B (LIM homeobox transcription factor 1 beta)
- LSM14A (LSM14A mRNA processing body assembly factor)
- MARS1 (methionyl-tRNA synthetase 1)
- MIA2 (MIA SH3 domain ER export factor 2)
- MRM2 (mitochondrial rRNA methyltransferase 2)
- NCR1 (natural cytotoxicity triggering receptor 1)
- NET1 (neuroepithelial cell transforming 1)
- NEU2 (neuraminidase 2)
- NPAS2 (neuronal PAS domain protein 2)
- NPM1 (nucleophosmin 1)
- NPR2 (natriuretic peptide receptor 2)
- NPRL3 (NPR3 like, GATOR1 complex subunit)
- NR0B1 (nuclear receptor subfamily 0 group B member 1)
- NR0B2 (nuclear receptor subfamily 0 group B member 2)
- NRG1 (neuregulin 1)
- PNP (purine nucleoside phosphorylase)
- PROS1 (protein S)
- PRPH (peripherin)
- PSORS1C2 (psoriasis susceptibility 1 candidate 2)
- PSRC1 (proline and serine rich coiled-coil 1)
- RAD50 (RAD50 double strand break repair protein)
- RELB (RELB proto-oncogene, NF-kB subunit)
- RTN3 (reticulon 3)
- SOS2 (SOS Ras/Rho guanine nucleotide exchange factor 2)
- TAF1A (TATA-box binding protein associated factor, RNA polymerase I subunit A)
- TANC2 (tetratricopeptide repeat, ankyrin repeat and coiled-coil containing 2)
- TCF12 (transcription factor 12)
- WASHC3 (WASH complex subunit 3)
- WASHC4 (WASH complex subunit 4)
- YIPF1 (Yip1 domain family member 1)
- ZNF783 (zinc finger protein 783)
- ZNF79 (zinc finger protein 79)
- ZNHIT2 (zinc finger HIT-type containing 2)
- ZNHIT3 (zinc finger HIT-type containing 3)
- ZNHIT6 (zinc finger HIT-type containing 6)
- ZWILCH (zwilch kinetochore protein)
- ZWINT (ZW10 interacting kinetochore protein)

Down-regulated or lower (19):
- ATP4A (ATPase H+/K+ transporting subunit alpha)
- MVB12B (multivesicular body subunit 12B)
- NXT1 (nuclear transport factor 2 like export factor 1)
- ECHDC1 (ethylmalonyl-CoA decarboxylase 1)
- GTF3A (general transcription factor IIIA)
- HLA-DMA (major histocompatibility complex, class II, DM alpha)
- AAGAB (alpha and gamma adaptin binding protein)
- ARFRP1 (ARF related protein 1)
- PSMG1 (proteasome assembly chaperone 1)
- TIMM9 (translocase of inner mitochondrial membrane 9)
- FKBP4 (FKBP prolyl isomerase 4)
- SPATA6 (spermatogenesis associated 6)
- ZNF451 (zinc finger protein 451)
- PLK1 (polo like kinase 1)
- ASIC2 (acid sensing ion channel subunit 2)
- EP300 (EP300 lysine acetyltransferase)
- ZNF287 (zinc finger protein 287)
- BMP1 (bone morphogenetic protein 1)
- ME2 (malic enzyme 2)
